Organism: Homo sapiens
Source: Enrichr library LINCS L1000 Chem Pert Consensus Sigs
Set type: genes differentially expressed after treatment with a drug or compound
Resource: https://maayanlab.cloud/sigcom-lincs/#/Download

Up-regulated or higher (248):
ABCC1 ABCC3 ABCC4 ACOT9 ACSM3 ACTA2 ADAM28 ADD3 ADGRG2 ADIRF ADM ADORA2B AHNAK2 AKAP7 AKR1B1 AKR1C1 AKR1C2 AKR1C3 ALDOA ALOX5 ANPEP ANXA1 ANXA4 AOC1 AP1S1
AP1S2 APOBEC3G APPL2 AQP3 AQP8 ARNT2 ASXL2 ATRAID BIN1 BTG3 CA2 CAPZA2 CD177 CD52 CDC25B CDC42EP3 CDCA4 CDK4 CEACAM7 CEMIP CHAC1 CHMP5 CHN1 CHP2 CLCA1
CLEC11A CLGN CLIC4 CLTC CNN3 COL5A1 COMT COX5B CRKL CSRP1 CSTA CTSA CX3CR1 CXCL14 CXCL8 CYP4B1 CYTL1 DCK DDX39A DLD DMAC2L DNAJC12 DNAJC16 EEF1AKMT3 EIF1AY
EIF3F EIF3G EIF3I EIF3M EIF5 ELOVL5 EMP3 EPHB2 F3 FAM117A FEZ2 FGFR3 FLRT2 FRZB FSCN1 FSTL1 FXYD1 FXYD5 GBE1 GBP2 GCG GDF15 GGH GJA1 GLIPR1
GMPR GOLT1B GPA33 GPX1 GRB7 GSTO1 GSTT1 GULP1 HIKESHI HLA-DPA1 HMOX1 HOXD1 HPGDS HSD11B2 HSPA13 ID1 IER5 IFT27 IL10RB IL13RA2 IL6R IMPACT ITGA6 KDM5D KIT
KRCC1 KRT17 KRT20 KRT5 LACTB2 LAMB1 LEFTY1 LGALS2 LIMS1 LPAR1 LRIF1 LTF LYPD1 LYPLA1 MALL MAN2B1 MARCKS MARCKSL1 MINPP1 MMD MMP10 MPO MRPL15 MRPS33 MS4A12
MXI1 MXRA8 NDUFB5 NETO2 NFE2 NID2 NR4A2 NXT1 OSER1 PAEP PAK1 PAN2 PCK1 PCOLCE PFDN5 PHKA1 PLAT PON2 PPM1F PPOX PPP2R3C PPP4C PRDX6 PRPS2 PRR5L
PSMD2 PTX3 PYCARD RAB13 RALA RANBP1 RBM3 RCN1 RGCC RGS20 RHOC RIN3 RNF167 RPA3 RPL10 RPL36 RPS4Y1 RPS5 RSRP1 RTL8C S100A10 S100A2 SCO2 SELENOP SERPINH1
SFN SH3BGRL3 SLC25A24 SLC26A3 SLC3A1 SLC7A11 SNAI2 SNX6 SPATA20 SPON1 SRGN SSPN STEAP1 STN1 STUB1 TALDO1 TCEAL9 TFPI2 THAP11 THBS1 THY1 TIPARP TMEM14B TMEM164 TP53I3
TPP1 TPSAB1 TPSB2 TRAM1 TSKU TSPAN31 TSPO TST TXNDC9 UBE2E3 UCHL1 UFD1 UNC50 UROD UXS1 VEGFA WT1 YRDC ZFP36L2 ZFPM2 ZG16 ZNF395 ZNF44

Down-regulated or lower (246):
ABAT, ABL1, ACKR1, ACSL1, ACSL4, ADA, ADAMTS1, ADCY9, ADH1B, AFF1, AGR2, AHSG, AIM2, ALCAM, ALDH1A3, ALDH3A2, AMIGO2, ANO1, ANOS1, ANP32E, ANXA3, APOA2, APOB, APOLD1, AQP9,
ARHGAP29, ARHGAP32, ARHGEF3, ARHGEF4, ASCL1, ASPN, BCHE, BCL2A1, BIK, C4BPA, C4BPB, C5AR1, C8B, CA9, CADM1, CALCA, CALR, CARMIL1, CCL18, CCL8, CFH, CHMP4A, CLIC3, CLU, COBL,
COL5A2, COL9A3, COX7A1, CRISPLD2, CRYBG3, CSRP2, CTNND2, CXCL1, CXCL5, CYP2E1, DCTD, DDAH1, DEPTOR, DES, DIO1, DMD, DPT, DSTN, DUOX1, EFHD1, EIF5A, ENOPH1, EPCAM, EPHA3, EPN2,
ERBB4, ESRP2, F5, FABP4, FAM107A, FBP1, FCGR3B, FGF9, FHL1, FN1, FNBP1, FOXF1, FRY, FUCA1, GAL, GATA6, GLDC, GPC3, GPRC5A, HACD3, HIP1, HMGCS1, HNRNPL, HOMER1, HS3ST3A1,
HSD17B4, HSD17B6, HSP90B1, HSPA5, HYOU1, ICAM1, IFI6, IGFBP5, IGHMBP2, IL17RB, INSR, ISG15, ITIH3, KANK1, KCND3, KDM5A, KLK10, KLK11, KLK5, KRT23, KRT7, LIMA1, LIMCH1, LMO3, LPCAT1,
LTBP3, MAB21L2, MACF1, MAGEA12, MANF, MAOA, MARCO, MARK4, MBP, MCOLN1, MEIS2, MGP, MLEC, MPDZ, MRPS16, MT1X, MT2A, MTUS1, MUC1, NAP1L3, NCAM1, NCAPD2, NEBL, NFIB, NR1H2,
NR2F6, NT5DC2, OXTR, P2RX5, PAH, PALLD, PBX1, PCDH17, PCOLCE2, PDE8B, PDGFRA, PDIA4, PDLIM3, PDLIM5, PEBP1, PEG10, PEG3, PKP4, PLA2G15, PLAAT3, PMP22, PNMA8A, PON3, POR, POSTN,
PRKCZ, PROM1, PSIP1, PSPC1, PTGIS, PTPN1, PWP1, RAB25, RAPGEF5, RASSF2, RBM47, RBPJ, RBPMS, REEP5, RGS2, RRAGD, RRM2, RUFY3, S100P, SCGB2A2, SCN3A, SEPHS1, SERPINA3, SERPINC1, SERPIND1,
SERPING1, SFRP1, SH3YL1, SLC11A2, SLC12A2, SLC19A2, SLC1A1, SLC24A3, SLC25A13, SLC39A6, SLC46A3, SMC1A, SMCO4, SMYD3, SOBP, SORBS1, SORBS2, SPARCL1, SPCS3, SPINT2, SPOCK1, SPRY1, STAT3, SULT1C2, SUPV3L1,
SYNM, TCAF1, TFF3, TG, TGFA, TIMP3, TLR4, TM4SF4, TMCC1, TMEM268, TMPRSS3, TPD52, TRPM4, TRPS1, TULP4, TXNIP, VASP, VSNL1, WIPF2, ZBED2, ZNF586

Gene list: SA-1458189
